Organism: Homo sapiens
Source: Harmonizome dataset CMAP Signatures of Differentially Expressed Genes for Small Molecules
Set type: small molecule perturbation
Association: gene-small molecule associations by differential expression of gene following small molecule perturbation
Measurement: gene expression by microarray

Increased expression (99):
FUT4, MORN1, IQCC, SATB2, ABCC3, PLEKHF1, DUSP6, TMPRSS4, MRPL41, RBMS2, CPNE7, SIX2, AHNAK2, BMP8A, POM121L2, RAB3GAP2, TMEM45A, PKN2, GNAT2, PSG3, MAPK8IP3, C5AR1, NRXN3, MX1, CXCL8,
CHAC1, BCL2A1, EMCN, CDK13, GRPR, FRMD8, HLCS, FGD1, ACOT11, GSN, RIN3, PAPPA2, NKX3-1, CTNS, ATP1A2, CHI3L1, MECOM, ICA1, RB1, ZNF440, PMCHL1, PGGHG, IL11, TMEM63A, PCDHGA10,
BIRC7, RNF126P1, PCSK6, CEP135, ADAM22, MADCAM1, ITGB6, NUDT18, RBM48, HRH1, HIPK3, POU5F1B, STAB2, CAMK1D, C1orf54, PTPRCAP, ARHGAP24, NCKIPSD, SYNC, MMP11, THRB, PPP1R14D, IGHMBP2, MVB12B, SLC17A7,
IL2RG, COL3A1, RBFOX1, RNF122, RUNDC3A, CFAP68, PIK3IP1, TM4SF4, FASTKD4, SBNO1, SLC24A1, NGDN, LOC100127972, LAMB4, POFUT1, COQ8B, AP4E1, EHBP1L1, PITX2, TSC22D4, IFI16, NFKB2, HNRNPM, PCDHB11

Decreased expression (98):
- FBXW4P1 (F-box and WD repeat domain containing 4 pseudogene 1)
- CNNM1 (cyclin and CBS domain divalent metal cation transport mediator 1)
- PAX9 (paired box 9)
- ABCB8 (ATP binding cassette subfamily B member 8)
- POMT2 (protein O-mannosyltransferase 2)
- INPP1 (inositol polyphosphate-1-phosphatase)
- IFI6 (interferon alpha inducible protein 6)
- SCG2 (secretogranin II)
- DNAJA4 (DnaJ heat shock protein family (Hsp40) member A4)
- KCNF1 (potassium voltage-gated channel modifier subfamily F member 1)
- ZBTB22 (zinc finger and BTB domain containing 22)
- GEM (GTP binding protein overexpressed in skeletal muscle)
- APOLD1 (apolipoprotein L domain containing 1)
- PLEKHO2 (pleckstrin homology domain containing O2)
- ZNF506 (zinc finger protein 506)
- USP19 (ubiquitin specific peptidase 19)
- FER (FER tyrosine kinase)
- CXCR2 (C-X-C motif chemokine receptor 2)
- SCGB2A2 (secretoglobin family 2A member 2)
- H2AC15 (H2A clustered histone 15)
- SEMA4D (semaphorin 4D)
- ONECUT1 (one cut homeobox 1)
- LZTS3 (leucine zipper tumor suppressor family member 3)
- CNKSR1 (connector enhancer of kinase suppressor of Ras 1)
- R3HCC1L (R3H domain and coiled-coil containing 1 like)
- GPR143 (G protein-coupled receptor 143)
- IFI27 (interferon alpha inducible protein 27)
- PGR (progesterone receptor)
- CD83 (CD83 molecule)
- MDM4 (MDM4 regulator of p53)
- MOSPD3 (motile sperm domain containing 3)
- SPINK1 (serine peptidase inhibitor Kazal type 1)
- PITPNM1 (phosphatidylinositol transfer protein membrane associated 1)
- TPST2 (tyrosylprotein sulfotransferase 2)
- ZNF254 (zinc finger protein 254)
- ZNF423 (zinc finger protein 423)
- ABCB9 (ATP binding cassette subfamily B member 9)
- ALKBH4 (alkB homolog 4, lysine demethylase)
- ADGRE5 (adhesion G protein-coupled receptor E5)
- OR2F1 (olfactory receptor family 2 subfamily F member 1)
- TPST1 (tyrosylprotein sulfotransferase 1)
- OR7E156P (olfactory receptor family 7 subfamily E member 156 pseudogene)
- MXD3 (MAX dimerization protein 3)
- ADAM2 (ADAM metallopeptidase domain 2)
- CRY2 (cryptochrome circadian regulator 2)
- MC1R (melanocortin 1 receptor)
- SPAG7 (sperm associated antigen 7)
- DEAF1 (DEAF1 transcription factor)
- UCN (urocortin)
- POU4F2 (POU class 4 homeobox 2)
- AKR1B1 (aldo-keto reductase family 1 member B)
- SLC12A5 (solute carrier family 12 member 5)
- GNE (glucosamine (UDP-N-acetyl)-2-epimerase/N-acetylmannosamine kinase)
- NR1H2 (nuclear receptor subfamily 1 group H member 2)
- ERMAP (erythroblast membrane associated protein (Scianna blood group))
- SAYSD1 (SAYSVFN motif domain containing 1)
- CAPN15 (calpain 15)
- CLEC7A (C-type lectin domain containing 7A)
- NPIPB15 (nuclear pore complex interacting protein family member B15)
- FGL1 (fibrinogen like 1)
- SELL (selectin L)
- KCTD17 (potassium channel tetramerization domain containing 17)
- ZNF37BP (zinc finger protein 37B, pseudogene)
- INO80D (INO80 complex subunit D)
- MMRN2 (multimerin 2)
- ACBD4 (acyl-CoA binding domain containing 4)
- IL12RB1 (interleukin 12 receptor subunit beta 1)
- LRP2 (LDL receptor related protein 2)
- ZFHX4 (zinc finger homeobox 4)
- VIPR1 (vasoactive intestinal peptide receptor 1)
- H2BC15 (H2B clustered histone 15)
- SMR3A (submaxillary gland androgen regulated protein 3A)
- HPN (hepsin)
- PRF1 (perforin 1)
- NOTCH4 (notch receptor 4)
- FLJ11710
- PHEX (phosphate regulating endopeptidase X-linked)
- PTDSS2 (phosphatidylserine synthase 2)
- ZNF750 (zinc finger protein 750)
- SULT1B1 (sulfotransferase family 1B member 1)
- PLAT (plasminogen activator, tissue type)
- GAMT (guanidinoacetate N-methyltransferase)
- MICAL1 (microtubule associated monooxygenase, calponin and LIM domain containing 1)
- STEAP4 (STEAP4 metalloreductase)
- PEX26 (peroxisomal biogenesis factor 26)
- CNN1 (calponin 1)
- MAP9 (microtubule associated protein 9)
- MFGE8 (milk fat globule EGF and factor V/VIII domain containing)
- MTCP1 (mature T cell proliferation 1)
- HOXA7 (homeobox A7)
- CA11 (carbonic anhydrase 11 (inactive))
- MACF1 (microtubule actin crosslinking factor 1)
- ELSPBP1 (epididymal sperm binding protein 1)
- YOD1 (YOD1 deubiquitinase)
- CLBA1 (clathrin binding box of aftiphilin containing 1)
- KCNMB1 (potassium calcium-activated channel subfamily M regulatory beta subunit 1)
- DNM3 (dynamin 3)
- TNNI3 (troponin I3, cardiac type)

Set: finasteride-4766
